# DA-49-ZD74_0.01uM

Organism: Homo sapiens
Source: Harmonizome dataset NIBR DRUG-seq U2OS MoA Box Gene Expression Profiles
Set type: drug perturbation
Association: gene-drug perturbation associations by differential expression of gene following drug perturbation
Measurement: gene expression by RNA-seq

Dose=0.01uM, Latanoprost, Prostaglandin F agonists targeting PTGFR (Novartis, 5311221)

Increased expression (4):
BUD31, RPL34, CDKN3, NNMT

Link: https://pubchem.ncbi.nlm.nih.gov/compound/5311221
